# CPC006 MCF7 6H-teniposide-1.25

Organism: Homo sapiens
Source: Enrichr library LINCS L1000 Chem Pert
Set type: genes differentially expressed after treatment with a drug or compound
Resource: https://clue.io/

Up-regulated or higher (75):
ALDOA, DDB2, IL12A, GNL3L, PIP4K2A, ADH5, LAMA2, NPBWR2, AKAP13, HEBP1, PSG3, IL21R, GSAP, AKR1B1, AGER, GDF10, SUGCT, MAPRE3, ERAP1, ACSF2, ELAVL2, DTX2, DGCR6L, MSX1, ASB4,
KRT38, AKR7A2, ADIPOR2, ARPC2, ENC1, OCEL1, PRDM2, AP1M2, CDH8, HLF, NSUN5, HDGFL3, ATXN1, ZNF33B, H2BC8, EPS8, NR4A3, CNOT4, CFLAR, CCDC177, CEP76, PMP22, INPP5D, CACNA1I, CCDC106,
COQ6, NOX4, NR1H2, CYP1A2, HUS1, IL6ST, FRS2, ARL4A, SH3BP5, GNRHR, UBQLN2, CAPZA2, STXBP1, IFT81, HLTF, FAM163A, KCNK5, CLEC1B, CD84, ENDOU, CAPG, ZNF148, STOML2, HUNK, NPM1

Down-regulated or lower (92):
ABCC8 ACOT13 ADAR ADGRG1 ADRB3 ANKRD36BP2 ANXA5 APAF1 ARHGDIB ARHGEF40 ARMC8 ARMC9 ASB1 ATP5MJ ATP8B4 BABAM2 BAD BLOC1S1 BTN3A1 CAPRIN1 CASP10 CCL5 CCT8L2 CCZ1 CD47
CD84 CD86 CDH18 CDH2 CDKL5 CIC CLDN9 CNIH1 CNTLN COA1 COL4A6 COL5A1 COMT CYP2D6 DAXX DBN1 DEGS1 DNTTIP2 DTNB EED EGFL6 EGFR EHMT1 EIF4G1 ELMO1
ESRRA FAM50A FERMT2 FGF18 FKBP15 FRAT1 FRAT2 GFI1B GK GPATCH3 GPR25 GRK3 GSTA1 GTF2A1 GUCA2B H2AC8 HROB IPO9 KLHL21 LSR MYL9 NGRN NPC1 NPRL3 NR0B2
OXCT1 PCM1 PIGH PLK1 PSME2 PTPN21 RPN1 STAT5B TFDP1 WASF3 ZC2HC1C ZNF783 ZNF787 ZNF79 ZNHIT2 ZNHIT3 ZNHIT6
